# LJP005 HA1E 24H-withaferin-a-10

Organism: Homo sapiens
Source: Enrichr library LINCS L1000 Chem Pert
Set type: genes differentially expressed after treatment with a drug or compound
Resource: https://clue.io/

Up-regulated or higher (102):
- A2M (alpha-2-macroglobulin)
- ABCA8 (ATP binding cassette subfamily A member 8)
- ADAT1 (adenosine deaminase tRNA specific 1)
- ADGRF5 (adhesion G protein-coupled receptor F5)
- ADH1B (alcohol dehydrogenase 1B (class I), beta polypeptide)
- ADH1C (alcohol dehydrogenase 1C (class I), gamma polypeptide)
- ADIRF (adipogenesis regulatory factor)
- AK5 (adenylate kinase 5)
- AKR1C1 (aldo-keto reductase family 1 member C1)
- AKR1C2 (aldo-keto reductase family 1 member C2)
- ANO1 (anoctamin 1)
- AQP1 (aquaporin 1 (Colton blood group))
- ARHGAP32 (Rho GTPase activating protein 32)
- ARL4C (ARF like GTPase 4C)
- ASPN (asporin)
- ATP2B2 (ATPase plasma membrane Ca2+ transporting 2)
- BCL11A (BCL11 transcription factor A)
- BMP2 (bone morphogenetic protein 2)
- BTG2 (BTG anti-proliferation factor 2)
- CA2 (carbonic anhydrase 2)
- CAMK2N1 (calcium/calmodulin dependent protein kinase II inhibitor 1)
- CHAC1 (ChaC glutathione specific gamma-glutamylcyclotransferase 1)
- CHI3L1 (chitinase 3 like 1)
- COL3A1 (collagen type III alpha 1 chain)
- CYB561 (cytochrome b561)
- DNAJB6 (DnaJ heat shock protein family (Hsp40) member B6)
- ENPEP (glutamyl aminopeptidase)
- EPHA4 (EPH receptor A4)
- FBP1 (fructose-bisphosphatase 1)
- FRY (FRY microtubule binding protein)
- FZD5 (frizzled class receptor 5)
- GAP43 (growth associated protein 43)
- GOT1 (glutamic-oxaloacetic transaminase 1)
- GPM6B (glycoprotein M6B)
- GPR37 (G protein-coupled receptor 37)
- H2BC8 (H2B clustered histone 8)
- HES1 (hes family bHLH transcription factor 1)
- HMGA1 (high mobility group AT-hook 1)
- IDO1 (indoleamine 2,3-dioxygenase 1)
- IGHD (immunoglobulin heavy constant delta)
- IGHM (immunoglobulin heavy constant mu)
- IGKV1-5 (immunoglobulin kappa variable 1-5)
- IGKV4-1 (immunoglobulin kappa variable 4-1)
- IGL (immunoglobulin lambda locus)
- IGLJ3 (immunoglobulin lambda joining 3)
- IGLV2-23 (immunoglobulin lambda variable 2-23)
- IL13RA2 (interleukin 13 receptor subunit alpha 2)
- KRT6A (keratin 6A)
- KYNU (kynureninase)
- LAMP3 (lysosome associated membrane protein 3)
- LGALS3 (galectin 3)
- LPAR2 (lysophosphatidic acid receptor 2)
- MEIS2 (Meis homeobox 2)
- MMP9 (matrix metallopeptidase 9)
- MT1E (metallothionein 1E)
- MT1F (metallothionein 1F)
- NOTCH3 (notch receptor 3)
- NR4A2 (nuclear receptor subfamily 4 group A member 2)
- NT5E (5'-nucleotidase ecto)
- OBSL1 (obscurin like cytoskeletal adaptor 1)
- P2RX5 (purinergic receptor P2X 5)
- PCDH17 (protocadherin 17)
- PDE2A (phosphodiesterase 2A)
- PERP (p53 apoptosis effector related to PMP22)
- PLVAP (plasmalemma vesicle associated protein)
- PODXL (podocalyxin like)
- PRKAR2B (protein kinase cAMP-dependent type II regulatory subunit beta)
- PRKCQ (protein kinase C theta)
- PTPRC (protein tyrosine phosphatase receptor type C)
- RABGAP1L (RAB GTPase activating protein 1 like)
- RCAN2 (regulator of calcineurin 2)
- RGS16 (regulator of G protein signaling 16)
- RGS5 (regulator of G protein signaling 5)
- S100A8 (S100 calcium binding protein A8)
- S100A9 (S100 calcium binding protein A9)
- SCG2 (secretogranin II)
- SCG5 (secretogranin V)
- SDC1 (syndecan 1)
- SERPINF1 (serpin family F member 1)
- SHANK2 (SH3 and multiple ankyrin repeat domains 2)
- SLPI (secretory leukocyte peptidase inhibitor)
- SPARCL1 (SPARC like 1)
- SPRY1 (sprouty RTK signaling antagonist 1)
- SPRY4 (sprouty RTK signaling antagonist 4)
- SST (somatostatin)
- STC1 (stanniocalcin 1)
- STMN2 (stathmin 2)
- TDO2 (tryptophan 2,3-dioxygenase)
- TEK (TEK receptor tyrosine kinase)
- TF (transferrin)
- TFAP2A (transcription factor AP-2 alpha)
- THBD (thrombomodulin)
- THEMIS2 (thymocyte selection associated family member 2)
- TRIM36 (tripartite motif containing 36)
- TSPAN7 (tetraspanin 7)
- UCP2 (uncoupling protein 2)
- VAV3 (vav guanine nucleotide exchange factor 3)
- VEGFA (vascular endothelial growth factor A)
- ZIC1 (Zic family zinc finger 1)
- ZNF331 (zinc finger protein 331)
- ZNF423 (zinc finger protein 423)
- ZNF91 (zinc finger protein 91)

Down-regulated or lower (53):
SRC, RBBP4, RPN1, LBR, RHOA, CD24, AMD1, RRS1, RHOB, PCNA, PEG10, ALCAM, NR2F2, NOTCH2, ALDH1A1, EAPP, COL9A3, PRDX1, FOLR1, LAMC1, CNN3, GLS, MARCKS, IL6ST, RBPMS,
FN1, CDKN1C, KIF2C, IGFBP4, UGCG, PDGFC, TCN1, SEPTIN2, BNIP3, SGCE, TNFRSF10B, HOXC6, CBX1, COL5A1, CD164, TBC1D4, ANXA5, SERPINE2, USP1, MAGED1, PDLIM2, BNIP3L, CYP1B1, PRKCA, DKK1,
SEPTIN11, TGFBI, TLE1
